# CRCGN016_MCF10A.WT.HP_24H:B10

Organism: Homo sapiens
Source: Harmonizome dataset Carcinogenome Chemical Perturbation Carcinogenicity Signatures
Set type: small molecule perturbation
Association: gene-small molecule perturbation associations by differential expression of gene following small molecule perturbation
Measurement: gene expression by L1000 assay

chrysene 93.2 um perturbation at 24 h in MCF10A.WT.HP (Carcinogenome)

Increased expression (7):
SNAP25, FGFR4, TIPARP, CHN1, VSNL1, ZNF451, CDC25B

Decreased expression (15):
- NPDC1 (neural proliferation, differentiation and control 1)
- LDHD (lactate dehydrogenase D)
- CDC45 (cell division cycle 45)
- RGS2 (regulator of G protein signaling 2)
- RNF167 (ring finger protein 167)
- DUS4L (dihydrouridine synthase 4 like)
- BCAP29 (B cell receptor associated protein 29)
- STXBP2 (syntaxin binding protein 2)
- CYP46A1 (cytochrome P450 family 46 subfamily A member 1)
- ADAM15 (ADAM metallopeptidase domain 15)
- ASTE1 (asteroid structure-specific endonuclease 1)
- HTRA1 (HtrA serine peptidase 1)
- COG5 (component of oligomeric golgi complex 5)
- ATP4B (ATPase H+/K+ transporting subunit beta)
- SDF2L1 (stromal cell derived factor 2 like 1)
